Organism: Homo sapiens
Source: Harmonizome dataset Tahoe Therapeutics Tahoe 100M Perturbation Atlas
Set type: drug perturbation
Association: gene-drug perturbation associations by differential expression of gene following drug perturbation
Measurement: gene expression by RNA-seq

Increased expression (100):
- VEGFA (vascular endothelial growth factor A)
- EEF1A1 (eukaryotic translation elongation factor 1 alpha 1)
- NDRG1 (N-myc downstream regulated 1)
- RPS6 (ribosomal protein S6)
- PDE10A (phosphodiesterase 10A)
- KCNMA1 (potassium calcium-activated channel subfamily M alpha 1)
- DST (dystonin)
- GOLGA4 (golgin A4)
- BNIP3 (BCL2 interacting protein 3)
- IGFN1 (immunoglobulin like and fibronectin type III domain containing 1)
- NAMPT (nicotinamide phosphoribosyltransferase)
- SFTPA2 (surfactant protein A2)
- HDAC9 (histone deacetylase 9)
- ADM (adrenomedullin)
- GRIN2A (glutamate ionotropic receptor NMDA type subunit 2A)
- GBE1 (1,4-alpha-glucan branching enzyme 1)
- FNIP1 (folliculin interacting protein 1)
- OPTN (optineurin)
- ATXN1 (ataxin 1)
- MYH9 (myosin heavy chain 9)
- RPS8 (ribosomal protein S8)
- SDK1 (sidekick cell adhesion molecule 1)
- RBMS3 (RNA binding motif single stranded interacting protein 3)
- JMJD1C (jumonji domain containing 1C)
- IQCJ-SCHIP1 (IQCJ-SCHIP1 readthrough)
- PABPC1 (poly(A) binding protein cytoplasmic 1)
- PPP1R15A (protein phosphatase 1 regulatory subunit 15A)
- RPS12 (ribosomal protein S12)
- TENT5A (terminal nucleotidyltransferase 5A)
- CDK19 (cyclin dependent kinase 19)
- MSN (moesin)
- FRMD4A (FERM domain containing 4A)
- TMF1 (TATA element modulatory factor 1)
- RPS2 (ribosomal protein S2)
- GOLGB1 (golgin B1)
- SCD (stearoyl-CoA desaturase)
- ELL2 (elongation factor for RNA polymerase II 2)
- MAGI2 (membrane associated guanylate kinase, WW and PDZ domain containing 2)
- SPTBN1 (spectrin beta, non-erythrocytic 1)
- FRMPD4 (FERM and PDZ domain containing 4)
- ARRDC3 (arrestin domain containing 3)
- RPS3 (ribosomal protein S3)
- RND3 (Rho family GTPase 3)
- BRD2 (bromodomain containing 2)
- CCNL1 (cyclin L1)
- CDH13 (cadherin 13)
- ZNF292 (zinc finger protein 292)
- RPS10 (ribosomal protein S10)
- FBXO32 (F-box protein 32)
- FNDC3B (fibronectin type III domain containing 3B)
- CADM1 (cell adhesion molecule 1)
- RPL36 (ribosomal protein L36)
- HIVEP2 (HIVEP zinc finger 2)
- FLNB (filamin B)
- BACE2 (beta-secretase 2)
- BCLAF1 (BCL2 associated transcription factor 1)
- RPS19 (ribosomal protein S19)
- SETD5 (SET domain containing 5)
- LRRFIP1 (LRR binding FLII interacting protein 1)
- MT2A (metallothionein 2A)
- FMNL2 (formin like 2)
- MLPH (melanophilin)
- ASAP1 (ArfGAP with SH3 domain, ankyrin repeat and PH domain 1)
- LPP (LIM domain containing preferred translocation partner in lipoma)
- KDM4C (lysine demethylase 4C)
- PRELID2 (PRELI domain containing 2)
- RUNX1 (RUNX family transcription factor 1)
- APLP2 (amyloid beta precursor like protein 2)
- SBF2 (SET binding factor 2)
- RB1CC1 (RB1 inducible coiled-coil 1)
- STAT1 (signal transducer and activator of transcription 1)
- PRRC2C (proline rich coiled-coil 2C)
- ZMIZ1 (zinc finger MIZ-type containing 1)
- N4BP2L2 (NEDD4 binding protein 2 like 2)
- ESYT2 (extended synaptotagmin 2)
- IGFBP7 (insulin like growth factor binding protein 7)
- RPS13 (ribosomal protein S13)
- RPL37A (ribosomal protein L37a)
- AFF3 (ALF transcription elongation factor 3)
- TMEM132D (transmembrane protein 132D)
- MACF1 (microtubule actin crosslinking factor 1)
- PACSIN2 (protein kinase C and casein kinase substrate in neurons 2)
- RPS6KA3 (ribosomal protein S6 kinase A3)
- FAM219A (family with sequence similarity 219 member A)
- ANO6 (anoctamin 6)
- RBCK1 (RANBP2-type and C3HC4-type zinc finger containing 1)
- BABAM2 (BRISC and BRCA1 A complex member 2)
- STC2 (stanniocalcin 2)
- CALD1 (caldesmon 1)
- ERC1 (ELKS/RAB6-interacting/CAST family member 1)
- P4HA1 (prolyl 4-hydroxylase subunit alpha 1)
- AKAP9 (A-kinase anchoring protein 9)
- PDE4D (phosphodiesterase 4D)
- INSIG1 (insulin induced gene 1)
- IRAK2 (interleukin 1 receptor associated kinase 2)
- C3 (complement C3)
- FRMD5 (FERM domain containing 5)
- EPHA6 (EPH receptor A6)
- GPC6 (glypican 6)
- FHIT (fragile histidine triad diadenosine triphosphatase)

Decreased expression (100):
- VIM (vimentin)
- FN1 (fibronectin 1)
- HSPA5 (heat shock protein family A (Hsp70) member 5)
- RPS24 (ribosomal protein S24)
- PGK1 (phosphoglycerate kinase 1)
- LOC112694756 (uncharaterized LOC112694756)
- TMSB10 (thymosin beta 10)
- LDHA (lactate dehydrogenase A)
- BICC1 (BicC family RNA binding protein 1)
- FLNA (filamin A)
- IER3 (immediate early response 3)
- AHNAK (AHNAK nucleoprotein)
- HSP90B1 (heat shock protein 90 beta family member 1)
- PNRC1 (proline rich nuclear receptor coactivator 1)
- HLA-E (major histocompatibility complex, class I, E)
- GAPDH (glyceraldehyde-3-phosphate dehydrogenase)
- HIF1A (hypoxia inducible factor 1 subunit alpha)
- TUBB (tubulin beta class I)
- SOD2 (superoxide dismutase 2)
- CANX (calnexin)
- FTH1 (ferritin heavy chain 1)
- HSP90AB1 (heat shock protein 90 alpha family class B member 1)
- PCBP2 (poly(rC) binding protein 2)
- VDAC1 (voltage dependent anion channel 1)
- THBS1 (thrombospondin 1)
- ERO1A (endoplasmic reticulum oxidoreductase 1 alpha)
- MARCKS (myristoylated alanine rich protein kinase C substrate)
- SERPINE1 (serpin family E member 1)
- FTL (ferritin light chain)
- PARP14 (poly(ADP-ribose) polymerase family member 14)
- ARL6IP1 (ARL6 interacting reticulophagy regulator 1)
- ANXA2 (annexin A2)
- KDM3A (lysine demethylase 3A)
- TMSB4X (thymosin beta 4 X-linked)
- SFRP1 (secreted frizzled related protein 1)
- CTNNA1 (catenin alpha 1)
- RPL4 (ribosomal protein L4)
- VCL (vinculin)
- LMAN1 (lectin, mannose binding 1)
- ACSL4 (acyl-CoA synthetase long chain family member 4)
- TSC22D2 (TSC22 domain family member 2)
- HSPD1 (heat shock protein family D (Hsp60) member 1)
- RPLP1 (ribosomal protein lateral stalk subunit P1)
- TPM4 (tropomyosin 4)
- ACTG1 (actin gamma 1)
- MORF4L2 (mortality factor 4 like 2)
- LOX (lysyl oxidase)
- RPL23 (ribosomal protein L23)
- YWHAZ (tyrosine 3-monooxygenase/tryptophan 5-monooxygenase activation protein zeta)
- ARPC2 (actin related protein 2/3 complex subunit 2)
- TKT (transketolase)
- SPARC (secreted protein acidic and cysteine rich)
- POTEF (POTE ankyrin domain family member F)
- GNB1 (G protein subunit beta 1)
- RPLP0 (ribosomal protein lateral stalk subunit P0)
- RPL27A (ribosomal protein L27a)
- TOP2A (DNA topoisomerase II alpha)
- UBE2V1 (ubiquitin conjugating enzyme E2 V1)
- PDIA3 (protein disulfide isomerase family A member 3)
- RHOA (ras homolog family member A)
- RPL35A (ribosomal protein L35a)
- SPAG9 (sperm associated antigen 9)
- NPEPPS (aminopeptidase puromycin sensitive)
- THBS2 (thrombospondin 2)
- SLC25A36 (solute carrier family 25 member 36)
- FAM20C (FAM20C golgi associated secretory pathway kinase)
- DCBLD2 (discoidin, CUB and LCCL domain containing 2)
- SDC4 (syndecan 4)
- COL1A1 (collagen type I alpha 1 chain)
- REEP3 (receptor accessory protein 3)
- ARF1 (ARF GTPase 1)
- TGFBI (transforming growth factor beta induced)
- HDLBP (high density lipoprotein binding protein)
- TMEM123 (transmembrane protein 123)
- RPL39 (ribosomal protein L39)
- NT5C2 (5'-nucleotidase, cytosolic II)
- DEK (DEK proto-oncogene)
- PLIN2 (perilipin 2)
- TAPBP (TAP binding protein)
- WTAP (WT1 associated protein)
- PALM2AKAP2 (PALM2 and AKAP2 fusion)
- ZFAND3 (zinc finger AN1-type containing 3)
- TXNRD1 (thioredoxin reductase 1)
- RAD21 (RAD21 cohesin complex component)
- OSMR (oncostatin M receptor)
- NUCKS1 (nuclear casein kinase and cyclin dependent kinase substrate 1)
- ENO1 (enolase 1)
- IRF2BP2 (interferon regulatory factor 2 binding protein 2)
- IFI16 (interferon gamma inducible protein 16)
- NCOA7 (nuclear receptor coactivator 7)
- DENND5A (DENN domain containing 5A)
- SMURF2 (SMAD specific E3 ubiquitin protein ligase 2)
- LAMP2 (lysosome associated membrane protein 2)
- NAP1L1 (nucleosome assembly protein 1 like 1)
- CAVIN1 (caveolae associated protein 1)
- TAOK1 (TAO kinase 1)
- EIF4G2 (eukaryotic translation initiation factor 4 gamma 2)
- HLA-C (major histocompatibility complex, class I, C)
- EPAS1 (endothelial PAS domain protein 1)
- G3BP1 (G3BP stress granule assembly factor 1)

Gene list: Daidzin_SNU-423
Daidzin perturbation in SNU-423 cell line (Tahoe Therapeutics)
